CP-319743-7491
Homo sapiens, Harmonizome dataset CMAP Signatures of Differentially Expressed Genes for Small Molecules

Set type: small molecule perturbation
Association: gene-small molecule associations by differential expression of gene following small molecule perturbation
Measurement: gene expression by microarray

Increased expression (99):
- ARNT2 (aryl hydrocarbon receptor nuclear translocator 2)
- ANXA10 (annexin A10)
- FABP4 (fatty acid binding protein 4)
- GSTCD (glutathione S-transferase C-terminal domain containing)
- TRIM9 (tripartite motif containing 9)
- ISG20 (interferon stimulated exonuclease gene 20)
- SS18 (SS18 subunit of BAF chromatin remodeling complex)
- CGREF1 (cell growth regulator with EF-hand domain 1)
- APBB3 (amyloid beta precursor protein binding family B member 3)
- FUT4 (fucosyltransferase 4)
- VPS33A (VPS33A core subunit of CORVET and HOPS complexes)
- PRUNE1 (prune exopolyphosphatase 1)
- TRAPPC10 (trafficking protein particle complex subunit 10)
- HEMK1 (HemK methyltransferase 1, mitochondrial release factors N(5)-glutamine)
- ST6GALNAC4 (ST6 N-acetylgalactosaminide alpha-2,6-sialyltransferase 4)
- EMSY (EMSY transcriptional repressor, BRCA2 interacting)
- LOC202181
- IL15RA (interleukin 15 receptor subunit alpha)
- MEIS3P1 (Meis homeobox 3 pseudogene 1)
- CDIP1 (cell death inducing p53 target 1)
- JUND (JunD proto-oncogene, AP-1 transcription factor subunit)
- CTH (cystathionine gamma-lyase)
- IL11 (interleukin 11)
- GK (glycerol kinase)
- GMPR (guanosine monophosphate reductase)
- CBFA2T2 (CBFA2/RUNX1 partner transcriptional co-repressor 2)
- IFIH1 (interferon induced with helicase C domain 1)
- DHRS9 (dehydrogenase/reductase 9)
- CDKL3 (cyclin dependent kinase like 3)
- YLPM1 (YLP motif containing 1)
- PKP2 (plakophilin 2)
- CEACAM6 (CEA cell adhesion molecule 6)
- DHODH (dihydroorotate dehydrogenase (quinone))
- TCTN1 (tectonic family member 1)
- SETDB1 (SET domain bifurcated histone lysine methyltransferase 1)
- KCTD20 (potassium channel tetramerization domain containing 20)
- DMTN (dematin actin binding protein)
- NR4A1 (nuclear receptor subfamily 4 group A member 1)
- HAUS6 (HAUS augmin like complex subunit 6)
- WDTC1 (WD and tetratricopeptide repeats 1)
- DEDD (death effector domain containing)
- CDC14B (cell division cycle 14B)
- FAM184A (family with sequence similarity 184 member A)
- ARL14 (ARF like GTPase 14)
- TSKU (tsukushi, small leucine rich proteoglycan)
- EFEMP2 (EGF-like fibulin extracellular matrix protein 2)
- RAB26 (RAB26, member RAS oncogene family)
- RNASEH2B (ribonuclease H2 subunit B)
- ZNF778 (zinc finger protein 778)
- CCNO (cyclin O)
- PDGFRA (platelet derived growth factor receptor alpha)
- GRK2 (G protein-coupled receptor kinase 2)
- GART (phosphoribosylglycinamide formyltransferase, phosphoribosylglycinamide synthetase, phosphoribosylaminoimidazole synthetase)
- TAF1B (TATA-box binding protein associated factor, RNA polymerase I subunit B)
- IFI6 (interferon alpha inducible protein 6)
- KCTD15 (potassium channel tetramerization domain containing 15)
- MAP3K12 (mitogen-activated protein kinase kinase kinase 12)
- CEMIP (cell migration inducing hyaluronidase 1)
- RAB35 (RAB35, member RAS oncogene family)
- TAF6L (TATA-box binding protein associated factor 6 like)
- ENTPD3 (ectonucleoside triphosphate diphosphohydrolase 3)
- LAMA4 (laminin subunit alpha 4)
- SNAPC4 (small nuclear RNA activating complex polypeptide 4)
- GLS2 (glutaminase 2)
- MAP2K5 (mitogen-activated protein kinase kinase 5)
- SEMA3F (semaphorin 3F)
- DENND2A (DENN domain containing 2A)
- AKAP7 (A-kinase anchoring protein 7)
- SLC20A2 (solute carrier family 20 member 2)
- ZNF783 (zinc finger protein 783)
- C1orf116 (chromosome 1 open reading frame 116)
- SBF1 (SET binding factor 1)
- UBE3B (ubiquitin protein ligase E3B)
- GNA14 (G protein subunit alpha 14)
- CNGB3 (cyclic nucleotide gated channel subunit beta 3)
- BTBD18 (BTB domain containing 18)
- CD55 (CD55 molecule (Cromer blood group))
- OASL (2'-5'-oligoadenylate synthetase like)
- TEX261 (testis expressed 261)
- AHNAK (AHNAK nucleoprotein)
- BCKDHB (branched chain keto acid dehydrogenase E1 subunit beta)
- LRRFIP1 (LRR binding FLII interacting protein 1)
- PIERCE1 (piercer of microtubule wall 1)
- HLCS (holocarboxylase synthetase)
- ADCK2 (aarF domain containing kinase 2)
- PTPN18 (protein tyrosine phosphatase non-receptor type 18)
- SLC35A2 (solute carrier family 35 member A2)
- TRMO (tRNA methyltransferase O)
- NCAPH2 (non-SMC condensin II complex subunit H2)
- EXD3 (exonuclease 3'-5' domain containing 3)
- DNPEP (aspartyl aminopeptidase)
- CIB2 (calcium and integrin binding family member 2)
- COL3A1 (collagen type III alpha 1 chain)
- KLF13 (KLF transcription factor 13)
- ZNF112 (zinc finger protein 112)
- PEX7 (peroxisomal biogenesis factor 7)
- ADAM8 (ADAM metallopeptidase domain 8)
- TMEM259 (transmembrane protein 259)
- NR2C1 (nuclear receptor subfamily 2 group C member 1)

Decreased expression (96):
- ABTB2 (ankyrin repeat and BTB domain containing 2)
- ACTR3B (actin related protein 3B)
- ADH7 (alcohol dehydrogenase 7 (class IV), mu or sigma polypeptide)
- AFAP1 (actin filament associated protein 1)
- ARHGEF28 (Rho guanine nucleotide exchange factor 28)
- ARRB1 (arrestin beta 1)
- ATG10 (autophagy related 10)
- B3GALT4 (beta-1,3-galactosyltransferase 4)
- BBC3 (BCL2 binding component 3)
- C22orf46P (chromosome 22 open reading frame 46, pseudogene)
- CARD9 (caspase recruitment domain family member 9)
- CASZ1 (castor zinc finger 1)
- CBLC (Cbl proto-oncogene C)
- CCN2 (cellular communication network factor 2)
- CCNP (cyclin P)
- CD70 (CD70 molecule)
- CD82 (CD82 molecule)
- CHRNA10 (cholinergic receptor nicotinic alpha 10 subunit)
- CISH (cytokine inducible SH2 containing protein)
- CLEC2B (C-type lectin domain family 2 member B)
- CLSTN3 (calsyntenin 3)
- DBNDD1 (dysbindin domain containing 1)
- DENND3 (DENN domain containing 3)
- DNAJA4 (DnaJ heat shock protein family (Hsp40) member A4)
- DNAJC28 (DnaJ heat shock protein family (Hsp40) member C28)
- DUSP13B (dual specificity phosphatase 13B)
- EIF5A2 (eukaryotic translation initiation factor 5A2)
- EPN1 (epsin 1)
- FKBP1B (FKBP prolyl isomerase 1B)
- FKBP6 (FKBP prolyl isomerase family member 6 (inactive))
- FLT3 (fms related receptor tyrosine kinase 3)
- FMO4 (flavin containing dimethylaniline monoxygenase 4)
- GABRR2 (gamma-aminobutyric acid type A receptor subunit rho2)
- GDPD3 (glycerophosphodiester phosphodiesterase domain containing 3)
- GIT1 (GIT ArfGAP 1)
- GLB1L (galactosidase beta 1 like)
- GMIP (GEM interacting protein)
- GNG4 (G protein subunit gamma 4)
- GNL3LP1 (G protein nucleolar 3 like pseudogene 1)
- H4C3 (H4 clustered histone 3)
- HHLA1 (HHLA1 neighbor of OC90)
- HSPB8 (heat shock protein family B (small) member 8)
- IFT54 (intraflagellar transport 54)
- IL11RA (interleukin 11 receptor subunit alpha)
- KCNN1 (potassium calcium-activated channel subfamily N member 1)
- LGALS4 (galectin 4)
- MAFG (MAF bZIP transcription factor G)
- MED9 (mediator complex subunit 9)
- MEGF8 (multiple EGF like domains 8)
- MFHAS1 (multifunctional ROCO family signaling regulator 1)
- MKNK1 (MAPK interacting serine/threonine kinase 1)
- MMP10 (matrix metallopeptidase 10)
- MTERF4 (mitochondrial transcription termination factor 4)
- MXRA8 (matrix remodeling associated 8)
- MYH15 (myosin heavy chain 15)
- NDE1 (nudE neurodevelopment protein 1)
- NT5M (5',3'-nucleotidase, mitochondrial)
- OR7A10 (olfactory receptor family 7 subfamily A member 10)
- P2RY6 (pyrimidinergic receptor P2Y6)
- PALM (paralemmin)
- PCBP4 (poly(rC) binding protein 4)
- PIK3R5 (phosphoinositide-3-kinase regulatory subunit 5)
- PIP (prolactin induced protein)
- PLEKHB1 (pleckstrin homology domain containing B1)
- PLG (plasminogen)
- PODNL1 (podocan like 1)
- PRF1 (perforin 1)
- PRKAR2B (protein kinase cAMP-dependent type II regulatory subunit beta)
- PTPN14 (protein tyrosine phosphatase non-receptor type 14)
- REM1 (RRAD and GEM like GTPase 1)
- RNF43 (ring finger protein 43)
- RPL10L (ribosomal protein L10 like)
- RSPH14 (radial spoke head 14 homolog)
- SAYSD1 (SAYSVFN motif domain containing 1)
- SCARA3 (scavenger receptor class A member 3)
- SCRG1 (stimulator of chondrogenesis 1)
- SEMA4A (semaphorin 4A)
- SH3TC2 (SH3 domain and tetratricopeptide repeats 2)
- SNRPN (small nuclear ribonucleoprotein polypeptide N)
- SP4 (Sp4 transcription factor)
- SULT2B1 (sulfotransferase family 2B member 1)
- TBX19 (T-box transcription factor 19)
- TCP11 (t-complex 11)
- TENM1 (teneurin transmembrane protein 1)
- TESK2 (testis associated actin remodelling kinase 2)
- TM4SF5 (transmembrane 4 L six family member 5)
- TMEM62 (transmembrane protein 62)
- TNFRSF13B (TNF receptor superfamily member 13B)
- TNFSF13 (TNF superfamily member 13)
- TUBA3C (tubulin alpha 3c)
- TXK (TXK tyrosine kinase)
- WT1-AS (WT1 antisense RNA)
- ZNF219 (zinc finger protein 219)
- ZNF226 (zinc finger protein 226)
- ZNF276 (zinc finger protein 276)
- ZNF480 (zinc finger protein 480)
